Organism: Rattus norvegicus
Source: Enrichr library DrugMatrix
Set type: genes differentially expressed in rat or human cells and tissues after a compound
Resource: https://ntp.niehs.nih.gov/drugmatrix/

Up-regulated or higher (293):
A2m, Abcc2, Abcf1, Acox1, Acsl4, Acy1, Adh1c, Adora3, Alb, Anpep, Anxa5, Ap1ar, Ap2m1, Apoa5, Arl8a, Arl8b, Armcx3, Asns, Atf3, Atg101, Atic, Atp1b1, Atp1b3, Atp6ap2, Atp6v0b,
Atp6v1a, Atp6v1c1, Atp6v1f, Bri3, Brk1, Bzw1, C1h9orf85, C1qbp, C9h2orf69, Cad, Calm2, Canx, Capg, Carhsp1, Cars1, Casp4, Casp7, Cc2d1b, Ccdc47, Ccng1, Cd44, Cd53, Cd63, Cdc42, Chac1,
Chchd4, Chkb, Chmp5, Cib1, Cisd1, Cnn3, Cnppd1, Commd6, Commd9, Comt, Coprs, Cox5a, Cstb, Cth, Ctsd, Ctsf, Ctsl, Cycs, Cyp51, Dclre1a, Ddi2, Degs1, Dennd5a, Dgat2, Dnajb9,
Dnajc3, Dnase2b, Dnttip2, Dot1l, Dpm2, Dpp7, Dsp, Eef1b2, Eef1e1, Eif2s1, Eif2s2, Eif4ebp1, Eif5, Esam, Etf1, Fads1, Fads3, Fbxl5, Fosl1, Fxyd2, G0s2, Gabarap, Gadd45a, Gars1, Gem,
Glmp, Glod5, Gnai3, Gnpnat1, Gpbp1, Gpnmb, Grhpr, Grn, Gstp1, Gtpbp2, Hadhb, Hbp1, Hbs1l, Herpud1, Hexa, HIAT1, Hmga2, Hnrnpf, Hsd3b7, Hspa5, Hspa8, Hspb8, Iars1, Idi1, Ifrd1,
Impact, Inhbe, Ints13, Itih3, Jtb, Kcna2, Klf4, Klf6, Kmt5a, Lamp1, Lamp2, Lamtor1, Lamtor3, Lars1, Ldha, Lgals3, Lilrb4, Litaf, Lmbrd1, LOC690109, Lurap1l, Maml3, Manba, Manf, Map2k1,
Mapk6, Mat2b, Mgst1, Minpp1, Mknk1, Mogs, Mpc1, Msmo1, Mthfd2, Mvd, Myadm, Ndel1, Ndrg1, Npc2, Npm1, Nsdhl, Ntmt1, Nupr1, Orm1, Osbp, Osbpl9, Oser1, P2ry2, P4hb, Pabir1,
Pawr, Pdcd6, Pdia3, Pelo, Pgam1, Pgk1, Pitpnb, Plat, Plekhb2, Plin3, Plk2, Plpp5, Pmp22, Pmvk, Pnpla2, Pnrc2, Pole4, Pon2, Ppm1a, Ppp1cb, Ppp1r15a, Prelid1, Prxl2c, Psat1, Psmd2,
Psph, Ptcd3, Pttg1ip, Pum3, Pus1, Rab11fip5, Rab24, Rab5a, Rab5if, Rab6a, Rack1, Ran, Rbbp6, Rbm8a, Retreg1, RGD1561181, RGD1563521, RGD1565157, Rheb, Rhog, Rnf10, Rnh1, Rnps1, Rpl10, Rpl39,
Rpl6, Rps10, Rps15, Rps17, Rps3a, Rps6, Rps8, Rraga, Rsad2, Sae1, Sars1, Sc5d, Sdcbp, Sec11a, Secisbp2l, Sephs2, Serp1, Sigmar1, Skap2, Slc35f5, Slc38a2, Slc3a2, Snx2, Spcs3, Spns1,
Srsf11, Srsf5, Stbd1, Stk10, Swi5, Sypl1, Tbca, Tceal9, Tecpr1, Tfrc, Timm10, Tmed2, Tmed7, Tmem147, Tmem254, Tmem256, Tmem43, Tmem50a, Tollip, Tpm4, Tpp1, Tprg1l, Trir, Tsn, Txndc12,
Uap1l1, Ube2b, Ube2f, Ube2g2, Ubqln1, Ufsp2, Usp3, Vdac3, Vps29, Vps36, Wars1, Wbp2, Wdr12, Yae1, Yars1, Ybx3, Ywhah, Zwint

Down-regulated or lower (307):
Rnaset2, Immt, Alad, Cdh1, Gstt3, Hmox1, Rps11, Cxcl16, Tm4sf4, Furin, Serpina3c, Mrps12, Mal2, Tsen34, Ube2l6, Gstm1, Gsta3, Myh9, Slc25a3, Glyatl2, Plbd2, Dalrd3, Cryab, Psmb10, Popdc2, Tmem128,
Dars1, Acadvl, Mtarc2, Mrps16, Pigr, Cxcl1, Prdx2, Avpr1a, Pkdcc, UGT1A6, Adi1, Wdr1, Cdc50a, Ndufa3, Lsr, Psme1, Pdlim5, Rps20, Wbp1l, Cdv3l1, Ptgr1, Apoa1, Asgr1, Ak3, Proc,
Apoa2, Hmgn3, Tmem205, Cxxc5, Dnpep, Apoe, Mrfap1, Irf1, Cyp26b1, Glul, Abhd2, Azgp1, Tsc22d4, Trim28, F10, Nme3, Rrp7a, Ca3, Acta2, Abcb11, Depp1, Ppp1r3c, Cyp3a18, Ldhal1, Arhgap8,
Urah, Slc39a4, Cops9, C13h1orf115, Tubb4b, Dab2ip, Use1, Stard10, Selenop, Mtmr11, Pgap6, Palm2akap2, Cavin3, Ethe1, Srd5a1, Upb1, Glod4, Psmb4, Selenof, Tagln, Pon1, C2, Lcn2, Decr1, Acta1,
Ubl3, Pmpca, Sdhb, Bsg, Hprt1, Rpl32, Psma4, Rarres2, Ugt2b15, Hmgn1, Pts, Tgm2, Acaa2, Tars1, Dlc1, Ankrd13c, Acad8, Sh3bgr, Gldc, Nrep, Csrp1, Rnls, Ugp2, Serpinb9, Fam32a,
Haao, Tmem223, Cnp, Naxe, Rnase4, Mrpl27, Ppp2cb, Gbe1, Crym, Son, Pck1, Cpb2, Cyp2e1, Tst, Mgmt, Pyroxd2, Cxcl11, Tacr1, Iftap, Ndufb7, Vmp1, Dynll1, Tagln2, Cyb5a, Smpd1,
Prdx1, Cyp3a23-3a1, Smox, Prr13, Msrb1, Gnb1, Usp18, Slc48a1, Tmem176a, Rpl23, Osgin1, Ebpl, Tpt1, Agrn, Bmp1, Arf4, RGD1564906, Med25, Pnp, Gda, Armc10, Itm2c, Cyp2c22, Serpina3n, Cyp2c6,
Acadl, Tes, Atp5po, Cideb, Adtrp, Psmc1, Rbbp7, Selenbp1, Ehd1, Mgat1, Lcat, Selenow, C5h1orf174, Mif, Psmb9, Emc3, Fth1, Uxt, Sft2d2, HSD3B, Cfl1, Pdlim1, Nap1l4, Trap1, Ndufs7,
Hadh, Cav1, Nfe2l2, Slc22a18, Cldn3, Calm3, Lhpp, Nudt21, Reln, Psmc2, Slc16a3, Anp32a, Atp5f1d, Kank1, Vtn, Pkp2, Creg1, Ubl4a, Tcp1, Slc4a4, Atp5mc1, Tmed9, LOC100910973, Clu, Echdc2,
Sod1, Serpina10, Auh, Fabp7, Rbis, Zfp36l1, Pah, Oas1k, Spp2, Pdk1, Gclm, Cd1d1, Mxd4, Hrg, Dio3, Enpp3, Dync1i2, Slc40a1, Rnf128, Ppp1r14a, Rtl8a, Atp5mc3, Psme4, Sox4, Mrpl16,
Tnfaip1, Ephx1, S100a16, Hp, Phlda3, Mpnd, Stx4, Wdr18, LOC120101643, Sqor, Ndufa5, Psme2, Cyp1a2, Isyna1, Fam162a, Rras, Abcb6, Akr1a1, Irf7, Vegfa, Ndufb10, Egln1, Nipsnap1, Copz1, Gclc,
Rhoc, Ndufb8, Creld2, Mrpl32, Akr7a3, Rbp1, Fabp1, Nipsnap3a, Ang, LOC100125365, Sptbn1, Txn1, Wfdc2, Nlgn2, Rpsa, Mpp1, Ilk, Apcs, Cdo1, Srp72, Mrpl28, Gamt, Khk, Stap2, Dhrs1,
Tspan3, Uqcrh, Lage3, Sult1a1, Ninj1, Gsta2

Set: Sotalol-6666 uM in DMSO-Rat-Primary rat hepatocytes-0.67d
